Silenced gene: FXYD1
Species: Homo sapiens
Database: CM4AI KOLF21J CRISPRi Gene Perturbation Atlas, Harmonizome

Up-regulated genes (221):
BMP3, OLIG2, CARMIL1, ORM2, SLC4A1, NEB, ZFPL1, TCF23, PNMA6F, NR0B2, TRIM55, WDR64, ISL2, PTCRA, CAVIN2, CMPK2, ASPA, TMIGD3, ZNF479, CHD2, SCRT2, TRAF3IP2, LBR, CFHR3, RASSF6,
DOCK11, GOLGA8T, CST4, GJB1, CYP4F12, CCDC177, MS4A4E, SGCA, GREM1, NOG, KLHL1, CBLIF, GAS2, COL20A1, PRR15L, SPINK6, AKAIN1, MSANTD1, TULP1, TSPAN32, ODF1, TESPA1, ZNF467, CLEC18C, MSLN,
SLC9A3, LILRA4, TAF7L, ZC3H11D, ANP32B, HBA1, ATG2A, MRFAP1, GNA15, ZNF875, SCG2, CFAP58, MXD4, TEX13C, MDFIC2, PPBP, RGS13, ARSK, ADH1B, NPIPB11, CYP1A1, LPAR5, IL21, ZNF674, ZNF593OS,
IL10RA, STXBP3, TRIM50, GRIA2, PCDHGB5, PLEKHA2, SERPINB3, PCK1, NUDT15, DNAJC22, ASCL1, ITGBL1, CIMIP2B, VAC14, AKAP7, INAFM1, P2RY12, SRGAP2, CTRL, SPATA22, OR1C1, ACVRL1, ZNF726, S100P, WDR87,
OTOL1, TF, HUS1, CA5A, PTH1R, TEKTL1, CT55, SEPTIN6, SCGB1A1, SOX17, LRTM2, HBG2, SLC34A3, MS4A15, LTK, SLC36A3, HLA-DQA1, FRMPD4, LIF, BPIFA2, SPEGNB, PMP2, BIRC7, C4BPA, TNFRSF14,
SLC34A2, CHADL, FCN1, GSTA1, APOBEC1, ELOA2, ITGAX, HTR2A, LRRC32, PRSS21, YRDC, S100A7, POU2AF1, H2BW1, FGF8, PCDHGA11, TLR6, UBTF, TBC1D3L, SPMIP10, PLGLB1, SYTL1, MUCL1, B4GALNT1, MLC1,
CSF1R, TBC1D10B, PAWR, ABCA9, GCSAM, UQCRB, HSCB, LGALS2, ODF4, CRYBB3, TMEM95, TMEM52B, TMEM191B, PAX7, KCNA2, LOC124906010, SPINK9, GALNT5, RNASE9, CEACAM16, MSANTD5, CYP2E1, ARHGDIB, KCNA6, CELF4,
BSX, FITM1, RRP15, DRC7, ALG10B, ACTL8, C2CD4B, SHISA8, DTHD1, KCNJ1, FAM161B, SEC61G, DYNLT1, DEFA5, TNFSF18, BARHL1, CRYBB2, LOC124906892, ANKRD30A, CTAGE15, ESR1, FRK, TPT1, AHSA1, LOC124909439,
SCRT1, KDELR1, DLX2, IL17REL, ASB10, SIM2, MKRN3, TAF7, BTK, FASTKD4, PDF, SLC39A12, GCNT3, MCFD2, GCC2, PRM1, DSG3, CNTF, CNR2, PTPN22, PGA3
